Organism: Homo sapiens
Source: Harmonizome dataset GEO Signatures of Differentially Expressed Genes for Viral Infections
Set type: virus perturbation
Association: gene-virus associations by differential expression of gene following viral infection
Measurement: gene expression by microarray

Increased expression (300):
ZBTB6, MTG1, MYOZ1, RPAP3, VAPA, ZSCAN20, TMEM43, HOXD10, NPEPPS, APOA1, TESMIN, VPS50, PDGFRA, VWC2L, DNLZ, NKIRAS1, HEYL, KLHDC10, SLC15A4, TMED10, FBXO28, LSR, MRPS6, NAPEPLD, CDH7,
NUBPL, SAV1, SPAG1, IFITM2, ACSM1, OR4K5, DEUP1, TMEM202, GALNTL5, ZNF786, DSCAML1, MINDY4, MAS1, EN1, RAB2A, ACY1, KLHL18, TMEM201, GFAP, AP1S2, GRK5, PDZD4, INTS6, ETFDH, THSD7A,
DCT, LIG4, ANXA13, OTUD6B, SOCS4, C1orf52, ADGRB3, FGF6, OGG1, GATC, CD2AP, RNF170, GTF3A, CAMKK2, LIN7C, METTL15, CLU, TNFRSF8, PDE6D, MAGEE2, TRIM13, DTX2, IMMP1L, SLC22A25, AHCYL2,
NQO2, IFRD1, SKAP2, FGF22, TNKS, TMEM87B, EFCAB3, IGF2R, USH2A, DUSP19, RPL35, AHSA1, TMEM238, ARMC2, C16orf90, SPRR3, ZEB2, LMLN, IRAK3, HSF2, PDZD9, ARL13A, NLRP12, AP3B2, IRAK1BP1,
ZFYVE16, ETFA, ZNF516, ABCC5, TALDO1, PLA2G15, TBC1D5, TRHDE, NRK, GPR139, EZR, RPS25, ELOVL7, UBE2Q2, FASTKD1, CSF1R, ANKRD42, IRGQ, PDX1, TIMM17B, NTSR1, KIAA1614, RPTOR, CNIH4, RIMS3,
VPS8, ABHD12, ALDH7A1, SENP8, PRTN3, ZFR, RAB3B, FIBCD1, STK3, ACMSD, ERLIN1, MATR3, RNF182, CCT4, GOLPH3L, GJD4, APOA4, SLC45A3, PBX2, ZNF420, OSTN, TIRAP, NDUFV2, SAXO1, IGFBP4,
ST14, WDR31, ANXA3, POLD4, TRIM31, DPM2, MORC2, SLC22A13, RXFP4, TENM1, C1QL1, ASCL3, PRDM5, XYLB, SLK, IL17B, VAV3, RPN1, TMC5, RFK, TIMM8B, OR10G2, ZDHHC6, SDHAF4, NAF1,
SNAP47, ABHD16B, DNAJC10, SCRT1, HOMER2, KLK11, OR51A7, OPHN1, IBA57, SEPTIN12, BTC, C1orf105, ARHGEF37, ABCC12, RETREG1, BLCAP, MRPL11, SLC60A2, DARS1, UNC80, GHRH, SNAPC2, TMEM184B, MRI1, NLN,
MRPS5, KLHL2, DRD1, OSBPL9, HSPB8, OR5AR1, STXBP5L, CCDC138, ACTRT2, SUMF2, AFF1, SATB2, KLHDC4, PTGR1, POMT2, OR5J2, CEACAM18, BICD1, SHTN1, MACIR, TEX46, MUSK, XRCC5, REG1A, MSH4,
TGFBR2, OMP, DIS3L, PHF23, MR1, RHOJ, CSNK2A1, CPEB2, KCTD16, INSM1, SMIM17, TRIM46, IHH, HTR2C, MEA1, CNTN2, OR52L1, IL36R, GLCE, MKKS, GPR87, MRPL50, SORBS2, SPINK1, RIMS4,
USP31, SLC44A1, ARL6, ALG9, ST8SIA3, KIF3A, QTMAN, BCS1L, HINT1, NPSR1, OR7G2, MORF4L1, VPS37C, DEDD, ZFP37, SLC30A3, HDAC6, CRYGN, CUEDC2, QNG1, FCN1, ST8SIA6, BTBD1, SNX8, CLPTM1,
AMPD3, GSPT1, RRH, UQCC6, ASIP, MOCS2, APH1A, ADGRG2, OPTC, EIF4H, PEX12, ZNF655, P4HA2, ANO1, MEI4, IGFN1, CAPN2, REG4, FXR1, HAS3, RPN2, COMTD1, KIRREL2, HOMEZ, ISL1

Decreased expression (300):
EML3, CST6, FRMPD1, ZNF628, CELF2, STXBP5, RPS6KA1, CTNNA3, CCDC116, PPP6R1, VPS13B, NANOS1, DCAF5, XRN1, GSX2, SLC4A1, HLA-DQA1, RAPGEF6, RPS6KB1, CCR7, OR51I1, BAIAP3, CWC15, NEIL2, KCTD18,
CACNA1G, CLEC18B, WFIKKN2, KERA, MTA3, ATG4D, PTPN4, MPPE1, RNF113A, RFX1, TSPOAP1, ELK1, SUB1, CYP3A5, SLC4A9, PDE11A, RABGAP1, PARD6B, MED23, CA12, CLN3, NDFIP1, RSPO2, PRPF18, USP44,
PCDH15, DFFB, RFX7, CCDC88C, CELF5, VEPH1, NRIP1, SENP2, GRB2, OR10J5, LMX1A, ZMAT3, CTCF, SGSM2, SCEL, SLC6A19, RAB39B, TPST2, PBRM1, TRIM10, LUZP2, ITGAE, DCC, LRRC63, HLA-DMB,
GPX6, CCNQ, RPGRIP1, ITPK1, OR6C6, DHRSX, PDSS2, GABRG2, RAB3GAP1, PAN2, HTR1F, PRR12, PARS2, CYTIP, WDR25, HOXA11, ADD2, GTPBP2, PDCL, TLN1, OR2T6, TNIK, ENPP1, TAC1, WNK1,
FKBP15, PRMT9, NFATC3, SETX, ACRV1, OR2L2, CD74, TRAPPC10, KCNK7, RXFP3, EIF5A2, QTGAL, TNK2, PLCZ1, OR4K15, HLA-DRB5, IDO2, ATRX, DCAF12, MOG, DOC2A, IL15, COG1, GDAP1L1, HIVEP2,
IKZF2, USP19, ZNF513, THSD7B, HLA-DQB1, MSH3, SYTL1, NANOS2, CRAMP1, RAG2, OAZ1, CLP1, ANKRD7, ACTRT1, OR7G3, ISOC1, ZDHHC20, GLRA4, AGFG2, ANXA6, QRICH1, GNAS, BIN1, BMP1, EP400,
ZNF280B, POLM, DGKA, INHBE, SERPINA6, LOC101928761, IL33R, CALB1, HEATR6, ELMO1, PAX4, MAPK9, DACH2, TMC6, TUT4, TMED8, TRAF6, LRRC47, SRRD, PLD5, TNFSF10, MSX1, PCBP2, ATCAY, HARS2,
POLR3C, MBOAT7, LRCH2, KHSRP, ASB1, SIRT7, BRS3, DHCR24, HTRA4, AAK1, UVRAG, HLA-DMA, GABPB1, PHF20L1, CALHM4, NSD1, CD83, NXPE3, DNTT, MRTFA, OR2Z1, SKIC2, CALB2, HOXB1, KCNH6,
ZMIZ2, TRIM56, AKR1B1, ESCO1, PSD, MAPK1, PRRC2C, PARP4, ADNP2, POU4F3, LRRTM4, CIMIP2A, PFN3, OXCT1, PCIF1, FRYL, DRP2, AVEN, OR4D6, HEMGN, SLC12A1, COL11A1, PAX6, C3orf18, COLQ,
TAF10, KRT6B, SMPD4, LRPPRC, HDHD5, FZD10, TAB2, PPP4R3A, SHISAL2B, TRIP12, UBL5, APEH, KDM5A, DMBX1, KEL, CARNS1, ATXN1, IQGAP1, LHCGR, UBE2Q1, OR6K2, ARL6IP1, AIP, UBE2I, LIMK2,
GPR45, ERMP1, FBXL21P, COL25A1, OTOS, MUTYH, SMU1, TRIM36, WDR5B, SLC29A4, DEPDC5, NLRP9, CCRL2, RTF1, NHLH1, OR4F6, ETV3, NPAS4, SEC24B, FGF13, C8orf33, SEPHS1, CDK13, SLC2A3, S100PBP,
TRPC4AP, TRAPPC8, ZC3H11D, ADAM21, DNTTIP1, ZNRF1, TH, ODF2, KRT26, WDR44, PPP3CB, NSMAF, KCTD4, MIA2, ELP6, LAMB3, TCF3, SPG11, CDK12, RNF166, CACNB4, PGR, CFAP107, ATM, PDPR

Gene set: SARS-CoV MA15_Day4-PFU-10^4_None_GSE50000
Study: GSE50000
Link: http://www.ncbi.nlm.nih.gov/geo/query/acc.cgi?acc=GSE50000
